Set: BRD-K74133369_495455_PC3_24.0_h_10.0_um
Species: Homo sapiens
Database: Harmonizome dataset LINCS L1000 CMAP Signatures of Differentially Expressed Genes for Small Molecules
Set type: small molecule perturbation
Association: gene-small molecule associations by differential expression of gene following small molecule perturbation
Measurement: gene expression by L1000 assay

Increased expression (48):
AARS1, ABCG2, ARHGEF2, ASNS, ATF4, ATP6V1D, CARS1, CBS, CDKN1C, CEBPG, CXCL3, EPRS1, FLNB, GADD45A, GARS1, GDF15, GNG12, GPM6B, GRIA2, HMOX1, IGF2BP3, IGFBP3, IL6, LCN2, MAFF,
MICALL1, MOCOS, PDLIM5, PHGDH, PSAT1, PTP4A1, PTX3, S100P, SLC38A1, SLC3A2, SLC7A1, SLC7A11, SLC7A5, SNHG32, SOD2, STC2, TARS1, TMEM47, TPD52L1, VEGFA, XBP1, XIST, YARS1

Decreased expression (22):
1060P11.3 CCL5 CCNE2 CEACAM1 CLEC2B CXCL9 FBP1 FLRT2 G3BP1 HPGD IGKC IGKV1-5 IGL NEB OLFM1 PBX3 PIP PLEKHJ1 RPS11 SCGB2A2 SERPINF1 TRIB1
